Organism: Mus musculus
Source: Enrichr library TF Perturbations Followed by Expression
Set type: genes differentially expressed after knockdown, knockout, mutation or overexpression of the named gene
Resource: http://www.ncbi.nlm.nih.gov/geo/

Up-regulated or higher (240):
Mrps34, H3f3b, Cfp, Rpl22l1, Nkg7, Isg15, Rpl15, S100a8, Fcgr2b, Tbca, Rassf5, Ifih1, Gbp7, Itgb2, Rpl19, Rilpl2, Ly86, Sod1, Hmgb2, Ube2c, Dusp22, Gns, Hint1, Dusp2, Hspd1,
Gbp2, Glrx5, Sec61g, Snhg6, Atp5f1b, Mrps16, Cyfip1, Psmb10, Rnf145, Ppbp, Ackr2, Zup1, Ctsz, Ackr3, Ctse, Ifi211, Pcp4, Cks2, Rps14, Pdcd4, Isg20, Hspe1, Tomm20, Adgre5, Uqcrh,
Pcna, Pdlim2, Gstp1, Ddx3y, Pld4, Myc, Rps21, Calr, Ptpn18, Ncf4, Rras2, Xaf1, Ifit3, Elovl5, Nlrc5, Ell3, Psmb8, Eef1g, Niban3, Cd40, Cr2, Cox7a2, Crip1, Ffar2, Eif5a,
Rpl10a, Rpl35, NR1I4, Gbp3, Plxnc1, Naca, Rpl4, Gzma, Srsf5, Nod1, Rpl27a, Lpar6, Ifitm3, Casp1, Ctss, Cyp39a1, Slc25a4, Mrpl52, Rhbdf1, Snrpe, Pde3b, Itm2c, Polr2k, Oas2, Slc28a2,
Tyrobp, Lyst, Nop10, Cox6c, Ift140, Psmb9, Map2k1, Ap1s3, Id2, Plgrkt, Mreg, Dtx1, Ran, Pold4, Cd274, Usp18, Epsti1, Rpl3, Rps7, Psme1, Atp5f1e, Parp9, Arrdc3, Lcn2, Cyba,
Alox5ap, Tbx21, Rps15, Ifitm1, S1pr1, Ptpn1, Rrm2, Cox5a, Sdhaf1, Lrrk2, Pabpc4, Slc4a1, Odc1, Cept1, Dusp16, Cd3d, Psma5, Ift27, Ifit2, Itm2b, Tspan31, Hemgn, Il2rg, Atp5mc3, Gas5,
Tuba1b, Rps19, Cd38, Rnf213, Ldha, Mpeg1, Snhg8, Rps17, Rpl32, Hmbs, Hsp90ab1, Irgm1, H2bc4, Rpl36, Plxnd1, Vasp, Tmem230, Mfhas1, Ifi35, Rpl12, S100a9, Snrnp25, Rpl36a, Cct7, Tm6sf1,
Mki67, Rpl27, Ifi27, Acsl5, Cd300lf, Rpl6, Rasgef1b, Fam111a, Snu13, Helz2, Snrpf, Rtp4, Ranbp1, Ahsp, Impdh2, Asb2, Npm1, Prdx1, Nme2, Rsad2, Plaat3, Eif4a1, Cks1b, Snord47, Fgd2,
Blnk, Tlr3, Sumo1, Rps3, Ndufa3, Nedd4, Notch2, GVINP1, Pgk1, Bhlhe40, Nae1, S1pr3, Cox4i1, Pdia4, Dph5, Cd72, Tshz1, Tsc22d1, Stat1, Cox6b1, Hck, Gadd45g, Anp32b, Snrpg, Rpl14,
Fbl, Rpl13a, Hspa5, Rpl28, Rps27l, Itgal, Eef1d, Rpl24, Psme2, Nme1, Gmnn, Sem1, Cd52, H2az1, Pam16

Down-regulated or lower (243):
Ppp1cc, Alcam, Hspa1b, Rap1b, Fxyd5, Sbk1, Bcl6, Smpdl3a, Tec, Dhx40, Fli1, Hspa1a, Mknk2, Tuba1a, Sgk1, Dock11, Pbrm1, Jund, Btg1, Clec2d, Serinc5, Vim, Neurl3, Asnsd1, Sh3bgrl3,
Adrb2, Arpc5, Cop1, Rap1a, Dnajb1, Lrrc8a, Ywhaq, Fchsd2, Cbfb, Cd37, Cacybp, Kmt2e, Fth1, Dynll1, Cd79b, Sp3, Kmo, Mtpn, Lsp1, Ptbp3, Eif2ak3, Rftn1, Dnajc7, Gpr171, Vpreb3,
Rpl9, P2ry10, H3f3a, Pxk, Gpd1l, Ighm, Pxdc1, Dazap2, Zfp318, Tpm4, Tmod3, Rasgrp3, Hnrnpul1, Serinc3, Slc30a5, Cerk, Filip1l, Crisp3, Csnk1g3, Pde7a, Sorl1, Psenen, Arf6, Klhl24, Ppp4r2,
Abhd17b, Fbxo11, Ets1, Hexb, Tpt1, Pptc7, Retreg1, Tnfrsf13c, Rpl17, Ep300, Stap1, Iqgap1, Btla, Lmbrd1, Txnip, Rpia, S100a11, Ctsc, Nr1i3, Gmfg, Hmgn1, Xist, Parp1, Add3, Lilrb4a,
Macroh2a1, Myo5a, Mef2c, Antxr2, B3gnt5, St3gal6, Mbnl1, Jchain, Actb, Cnn2, Bptf, Tmem64, Ppp3ca, Plekha2, Cd36, Trim25, Foxo1, Gsn, Rfk, Pten, Cggbp1, Cd55, Tcf4, Iglc2, Paip2,
Ubl3, Kctd14, Dynlt3, Calm1, CMAHP, Mat2b, Jak1, Uba52, Ly6d, Gga2, Herpud1, Cd81, Ccdc71l, Cd74, Brwd1, Srsf9, Rpl11, Lmo2, Eef1b2, Myadm, Cd48, Akna, Ubc, Mat2a, Foxp1,
Uchl3, Fam107b, Stk4, Rpl23a, Rab30, Nedd9, Arhgdib, Idh3g, Tspan13, Jtb, Marchf1, Fcrla, Slc38a2, Stt3b, Cytip, Rbmxl1, Cnp, Klhl6, Hepacam2, Ptma, Bach2, Eef1a1, Gpr155, Card6, Sat1,
Lbr, Ywhaz, Adam19, Snx2, St8sia4, Rps29, Smim14, Txndc5, Rsrp1, Ctsh, Selenop, Tab2, Tcp11l2, Ivns1abp, Ints4, Irf4, Egr1, Cltc, Gnb2, Cxcr4, S100a10, Arid1a, Zfp36l2, Serp1, Sesn1,
Emp3, Sell, Flnb, Dhx15, Rfx7, Tent5a, Smap2, Rabac1, Clk1, Tsc22d3, Dnaja1, Crlf3, Zfp36l1, Ccr7, Limd1, Ccm2, Brd2, Cxcr5, Actg1, Chchd10, Luc7l3, Rpl7a, Cd200, Ddx6, Stx7,
F13a1, Rpl8, S100a6, Hmgcs1, Klf2, Lcp1, Dap, Rad17, Fcmr, Gimap7, Cd69, Abca1, Stk17b, Hvcn1, St6gal1, Coro1a, Mylip, Sirt1

Set: IRF4 KO MOUSE GSE51932 CREEDSID GENE 2774
Study: GSE51932
